Organism: Homo sapiens
Source: Harmonizome dataset CM4AI KOLF21J CRISPRi Gene Perturbation Atlas
Set type: gene perturbation
Association: gene-gene perturbation associations by differential expression of gene A following perturbation of gene B
Measurement: gene expression by RNA-seq

Increased expression (242):
ADRB2, PRTN3, TTLL8, RGPD1, SPEF1, C7orf57, DHRS9, PSMA8, GFAP, LAMP5, LCP2, UCP3, KPNA7, SEMG1, KY, HES4, CIMAP1D, STYXL2, C11orf42, SMIM22, STEAP4, F5, JCHAIN, OPRL1, OLFM4,
ADH6, TRPC5OS, MUC6, UGT1A7, PAX5, AVP, PRSS41, WT1, SIRPB2, TNNT3, SLC37A2, HGD, GALR3, DRICH1, SSTR3, PSCA, RLN3, OR6A2, DLX4, ARSF, OR10A6, NUDT18, S100A1, OR51L1, KHDC3L,
PBOV1, GPR21, LBX2, OTUD6A, ABCG5, LRRC10B, LCN15, TREML2, MUC20, ETDC, MGAM, SPRR2D, TMPRSS7, XKR4, LY6H, C15orf62, PHF24, GDF9, FRK, TAS1R2, GPR31, GPR35, SPEGNB, NOTCH2NLB, CIMAP1B,
EZHIP, CFAP157, CALHM5, STING1, SQOR, ARX, MCHR2, VCX3A, CDSN, FPR1, HBA2, SYCP2, CFHR3, TMPRSS11D, MYBPHL, NKAPL, LIPH, SLC46A3, CABP4, PVRIG, CIMIP2A, PRR4, TCF23, RSPH14, TLR7,
IL4, OR2A12, CLIP4, VIT, ZNF280A, ARL5C, PGAM4, AQP4, PFN4, POU2AF1, FCN1, SIGLEC11, PRSS56, PIK3C2G, ESPNL, FGF10, FIBIN, CYP2C19, CYP2D6, CACNA2D4, CCDC27, LRRC38, ARG1, PMP2, INSM1,
CNTF, ZIM2, CYP2A6, CLIC5, FCHSD1, NT5C1B, TTLL10, CDH17, MYF6, KLF1, ITGBL1, KLF4, VAX2, TMEM156, LRIG2, NLRP6, CHRDL2, VWC2L, CRYAA, NLRP9, RIIAD1, CHRNB4, ST8SIA4, GSDMC, BTBD16,
LEP, KLK3, LVRN, PTPN20, LDHC, OR4M2, PHOX2A, LHB, PPP1R14D, CLEC14A, ADAM18, KLK7, FGR, SSX3, ZC3H12D, VMO1, KLLN, GOLGA8K, SP6, H1-6, ECEL1, OR1F1, C16orf86, USP13, NLGN1,
MIGA1, GLB1, WDR1, AIFM2, SH3BGR, RNF182, NEIL3, AP3M2, PSMB5, MAVS, RBM47, GPLD1, ANAPC1, PLCD3, IL27RA, ARK2N, NCCRP1, ADRA1D, TRIB3, ZMIZ1, AMDHD1, VWA3B, ZNF492, VASP, BTK,
IGFBP2, ITGA3, CPEB3, PTGES3L, CCN3, TRERF1, ACAA1, CYP2S1, SIRT6, LAMTOR5, PLAUR, PDCD7, HMGXB4, SYPL1, EIF3B, PEX6, SUCO, EXOSC4, AGPS, ANO2, NFAT5, PLCXD1, AP4S1, PLK1, COMMD1,
ZNF408, LGALS8, SIKE1, C11orf71, ADK, TBC1D9, GABRB2, RNF39, ACP7, MST1R, TEX11, PTPRN, ABLIM1, H2AJ, WDR19, GRIP1, NME1

Decreased expression (136):
ABCB1, EMILIN3, PPP1R42, AGT, SH2D5, KCNJ12, ACADL, TRIM72, COXFA4L2, BAAT, BIN2, CD164L2, PADI3, ICAM4, CORO6, TMC3, RNASEL, IL2RB, DMAP1, C17orf114, RTL8C, PRELID3B, LDB3, NGEF, CNGA4,
MS4A13, ARHGEF38, SCRT2, TNFRSF18, PCDHA1, KLK1, HRH4, ABCC9, MST1, TMEM74B, MR1, NTN5, LRRC19, ACSBG2, CLEC4C, TTC22, ACE, AOC3, LMX1A, ZNF665, BIRC5, METTL13, LFNG, NCBP2, ADCY9,
PDZK1, DENND2B, IMPA2, GINS4, PIKFYVE, APPL2, TLL2, EOGT, PDZD11, HBS1L, MICALL2, METTL5, RPP14, CIDEB, ILF3, SCN7A, ATP5MGL, ARHGDIG, SENP3, ALG3, CRYGS, ZNF555, MIB1, PTOV1, TBC1D8,
ZNF658, NXT2, OAS3, CFAP44, TIMP1, SCT, PPFIA3, CACNB4, TMEM209, CAMKK1, MYRF, CDC34, SMIM14, ATRIP, NR1H3, HEATR3, TALDO1, PEX12, MAP1A, NOL3, PARVG, POU2F3, ASPG, ABCA3, RAB6B,
MYO1H, MFSD11, TPRKB, JOSD1, SNX17, HNRNPA1, EML5, ZNF44, TET2, INTS3, CASZ1, MAF, NFE2L2, BRSK2, ZNF248, ZNF580, PIM1, FSTL3, CERS2, COMMD3, DHRS7, GALNTL6, TTBK2, C5orf22, TMEM45A,
C1orf167, NBPF10, B3GNT5, URGCP, PFDN1, C1GALT1C1, PTS, DTX1, GBE1, EIF3A, SRSF11

Gene set: NKX2-2
NK2 homeobox 2. The protein encoded by this gene contains a homeobox domain and may be involved in the morphogenesis of the central nervous system. This gene is found on chromosome 20 near NKX2-4, and these two genes appear to be duplicated on chromosome 14 in the form of TITF1 and NKX2-8. The encoded protein is likely to be a nuclear transcription factor. [provided by RefSeq, Jul 2008] (NCBI Entrez Gene Database, 4821)
